# CPC015 ASC 24H-vorinostat-10.0

Organism: Homo sapiens
Source: Enrichr library LINCS L1000 Chem Pert
Set type: genes differentially expressed after treatment with a drug or compound
Resource: https://clue.io/

Up-regulated or higher (79):
- ACOT9 (acyl-CoA thioesterase 9)
- ADCY9 (adenylate cyclase 9)
- AGPAT1 (1-acylglycerol-3-phosphate O-acyltransferase 1)
- AKT1 (AKT serine/threonine kinase 1)
- ALDH7A1 (aldehyde dehydrogenase 7 family member A1)
- ALMS1 (ALMS1 centrosome and basal body associated protein)
- ANGPTL2 (angiopoietin like 2)
- AOX1 (aldehyde oxidase 1)
- APAF1 (apoptotic peptidase activating factor 1)
- ARID1A (AT-rich interaction domain 1A)
- ARL4C (ARF like GTPase 4C)
- ARRB2 (arrestin beta 2)
- ASS1 (argininosuccinate synthase 1)
- BABAM2 (BRISC and BRCA1 A complex member 2)
- BAP1 (BRCA1 associated deubiquitinase 1)
- BCL7C (BAF chromatin remodeling complex subunit BCL7C)
- BEST2 (bestrophin 2)
- BIN3-IT1 (BIN3 intronic transcript 1)
- BRCA2 (BRCA2 DNA repair associated)
- C6orf62 (chromosome 6 open reading frame 62)
- CACNA1D (calcium voltage-gated channel subunit alpha1 D)
- CARMIL1 (capping protein regulator and myosin 1 linker 1)
- CAT (catalase)
- CCND2 (cyclin D2)
- CDKN2D (cyclin dependent kinase inhibitor 2D)
- CEACAM1 (CEA cell adhesion molecule 1)
- CMPK1 (cytidine/uridine monophosphate kinase 1)
- COPS7B (COP9 signalosome subunit 7B)
- COPS8 (COP9 signalosome subunit 8)
- CPNE3 (copine 3)
- DAG1 (dystroglycan 1)
- DCUN1D4 (defective in cullin neddylation 1 domain containing 4)
- DHRS12 (dehydrogenase/reductase 12)
- DNAJC15 (DnaJ heat shock protein family (Hsp40) member C15)
- DOCK2 (dedicator of cytokinesis 2)
- DPT (dermatopontin)
- ELK1 (ETS transcription factor ELK1)
- ETAA1 (ETAA1 activator of ATR kinase)
- FAM50B (family with sequence similarity 50 member B)
- FBXO24 (F-box protein 24)
- FCN1 (ficolin 1)
- FMO2 (flavin containing dimethylaniline monoxygenase 2)
- FOXN3 (forkhead box N3)
- GALR2 (galanin receptor 2)
- GHR (growth hormone receptor)
- GNAS (GNAS complex locus)
- GOLGA1 (golgin A1)
- GOLGB1 (golgin B1)
- GRK6 (G protein-coupled receptor kinase 6)
- HMOX2 (heme oxygenase 2)
- HSPH1 (heat shock protein family H (Hsp110) member 1)
- IGHM (immunoglobulin heavy constant mu)
- IPO13 (importin 13)
- IQGAP1 (IQ motif containing GTPase activating protein 1)
- KLF3 (KLF transcription factor 3)
- MELK (maternal embryonic leucine zipper kinase)
- MIF (macrophage migration inhibitory factor)
- MINDY1 (MINDY lysine 48 deubiquitinase 1)
- NAXD (NAD(P)HX dehydratase)
- NFKB2 (nuclear factor kappa B subunit 2)
- NUP62 (nucleoporin 62)
- PHKB (phosphorylase kinase regulatory subunit beta)
- PLEKHH3 (pleckstrin homology, MyTH4 and FERM domain containing H3)
- PLXND1 (plexin D1)
- PPIG (peptidylprolyl isomerase G)
- PPP6R1 (protein phosphatase 6 regulatory subunit 1)
- PROS1 (protein S)
- PSME3IP1 (proteasome activator subunit 3 interacting protein 1)
- PTK2B (protein tyrosine kinase 2 beta)
- PTPRF (protein tyrosine phosphatase receptor type F)
- RETREG2 (reticulophagy regulator family member 2)
- RIPOR1 (RHO family interacting cell polarization regulator 1)
- SLC35F6 (solute carrier family 35 member F6)
- TLL2 (tolloid like 2)
- TLR5 (toll like receptor 5)
- TNFRSF4 (TNF receptor superfamily member 4)
- TRIM2 (tripartite motif containing 2)
- ZNF586 (zinc finger protein 586)
- ZNF91 (zinc finger protein 91)

Down-regulated or lower (137):
ABCC6, ABCE1, ADCY2, ADRB3, AGER, AKT3, ALG12, ALMS1, ALOX5AP, ALX3, AMACR, ANP32A, APC2, APOBEC3G, APOC4, APRT, ARHGAP25, ARHGEF3, ARL2BP, ASAP2, ASGR1, ATF4, ATMIN, ATRX, ATXN2,
ATXN3, AURKA, B9D2, BAD, BBS10, BCR, BHLHE40, BOP1, BTNL2, BUB1, C2CD2, CA4, CCZ1, CD24, CD247, CD7, CD74, CDC14A, CDC14B, CDC25B, CDK6, CLINT1, COA1, CR2, CTSE,
CUL9, CXXC1, CYTH1, DCK, DGCR6L, DICER1, DLEC1, DMAC2L, DNAJC6, DPF2, DPYSL3, DUSP4, DYNC2LI1, EIF4G1, EIF5B, EPRS1, FAM53B, FHL1, FOXG1, FZD1, GABPA, GFAP, GLRX5, GNAT1, HBB,
HDAC6, HGF, HINT1, HLA-DMA, HLCS, HOXA6, HPCAL4, HUWE1, ICAM3, IGF2R, IGFALS, IGFBP1, IL1A, IL22RA1, IL6, ILF2, ILK, INF2, IQGAP1, JPT2, KDM4A, KNL1, KRT16, LINC01565, LPCAT4,
MEP1A, MFSD1, MNAT1, MVB12B, MYL9, NAV2, NPHP4, NRF1, NRTN, NSUN3, NTRK2, NUDT21, NUP133, OGT, OR1A2, PAK4, PPAN, PREPL, PSTPIP1, PTGDR, RBM15B, RBM6, RBMS1, RFX5, RNMT,
SH3BP5, SHB, SLC66A2, TBC1D16, TBL1Y, TCF12, TIMM17B, TUBB6, USP14, VENTXP1, WSB1, XYLB
